Gene set: CPC011 PC3 24H-pioglitazone hydrochloride-10.0
Species: Homo sapiens
Database: Enrichr library LINCS L1000 Chem Pert
Set type: genes differentially expressed after treatment with a drug or compound
Resource: https://clue.io/

Up-regulated or higher (68):
- HNRNPH3 (heterogeneous nuclear ribonucleoprotein H3)
- CREB3L1 (cAMP responsive element binding protein 3 like 1)
- RBMX (RNA binding motif protein X-linked)
- HERC6 (HECT and RLD domain containing E3 ubiquitin protein ligase family member 6)
- CDKN1B (cyclin dependent kinase inhibitor 1B)
- MYO1F (myosin IF)
- TCF12 (transcription factor 12)
- ATG9A (autophagy related 9A)
- ZNF451 (zinc finger protein 451)
- ABCF3 (ATP binding cassette subfamily F member 3)
- EBAG9 (estrogen receptor binding site associated antigen 9)
- SZRD1 (SUZ RNA binding domain containing 1)
- CDC42EP1 (CDC42 effector protein 1)
- PSMC3IP (PSMC3 interacting protein)
- VAV3 (vav guanine nucleotide exchange factor 3)
- HLTF (helicase like transcription factor)
- CAPZA2 (capping actin protein of muscle Z-line subunit alpha 2)
- DNASE1L1 (deoxyribonuclease 1 like 1)
- FN1 (fibronectin 1)
- CCHCR1 (coiled-coil alpha-helical rod protein 1)
- HEMK1 (HemK methyltransferase 1, mitochondrial release factors N(5)-glutamine)
- PREPL (prolyl endopeptidase like)
- CDC40 (cell division cycle 40)
- APOE (apolipoprotein E)
- DYRK1B (dual specificity tyrosine phosphorylation regulated kinase 1B)
- BGN (biglycan)
- CORO1A (coronin 1A)
- CIB2 (calcium and integrin binding family member 2)
- HLF (HLF transcription factor, PAR bZIP family member)
- PTPRC (protein tyrosine phosphatase receptor type C)
- IL18RAP (interleukin 18 receptor accessory protein)
- AP1M2 (adaptor related protein complex 1 subunit mu 2)
- CASP1 (caspase 1)
- ITCH (itchy E3 ubiquitin protein ligase)
- NFATC3 (nuclear factor of activated T cells 3)
- GAS2 (growth arrest specific 2)
- ASS1 (argininosuccinate synthase 1)
- CCNF (cyclin F)
- ATXN10 (ataxin 10)
- ATF1 (activating transcription factor 1)
- GULP1 (GULP PTB domain containing engulfment adaptor 1)
- GDI2 (GDP dissociation inhibitor 2)
- HEBP1 (heme binding protein 1)
- DNAI2 (dynein axonemal intermediate chain 2)
- RRAGA (Ras related GTP binding A)
- DIPK2B (divergent protein kinase domain 2B)
- GLP2R (glucagon like peptide 2 receptor)
- ASXL2 (ASXL transcriptional regulator 2)
- ATP6V1E1 (ATPase H+ transporting V1 subunit E1)
- DPY19L2P2 (DPY19L2 pseudogene 2)
- ATP2A3 (ATPase sarcoplasmic/endoplasmic reticulum Ca2+ transporting 3)
- HOMER2 (homer scaffold protein 2)
- EPOR (erythropoietin receptor)
- C6orf62 (chromosome 6 open reading frame 62)
- AHNAK (AHNAK nucleoprotein)
- TMEM97 (transmembrane protein 97)
- CD74 (CD74 molecule)
- GNAS (GNAS complex locus)
- SMNDC1 (survival motor neuron domain containing 1)
- CAST (calpastatin)
- KAT6B (lysine acetyltransferase 6B)
- ARHGEF3 (Rho guanine nucleotide exchange factor 3)
- ASB4 (ankyrin repeat and SOCS box containing 4)
- ADCK2 (aarF domain containing kinase 2)
- TBXA2R (thromboxane A2 receptor)
- PTK2B (protein tyrosine kinase 2 beta)
- DTNB (dystrobrevin beta)
- XYLB (xylulokinase)

Down-regulated or lower (62):
- AMACR (alpha-methylacyl-CoA racemase)
- ADD3 (adducin 3)
- CLOCK (clock circadian regulator)
- CROCCP3 (CROCC pseudogene 3)
- EPM2AIP1 (EPM2A interacting protein 1)
- G6PC2 (glucose-6-phosphatase catalytic subunit 2)
- GCLC (glutamate-cysteine ligase catalytic subunit)
- BHLHE40 (basic helix-loop-helix family member e40)
- CASP10 (caspase 10)
- AURKA (aurora kinase A)
- CNOT7 (CCR4-NOT transcription complex subunit 7)
- NPRL2 (NPR2 like, GATOR1 complex subunit)
- CCT8 (chaperonin containing TCP1 subunit 8)
- NRIP3 (nuclear receptor interacting protein 3)
- SPAG7 (sperm associated antigen 7)
- CAPRIN1 (cell cycle associated protein 1)
- PACSIN2 (protein kinase C and casein kinase substrate in neurons 2)
- POP4 (POP4 ribonuclease P/MRP subunit)
- EI24 (EI24 autophagy associated transmembrane protein)
- APAF1 (apoptotic peptidase activating factor 1)
- ABCA6 (ATP binding cassette subfamily A member 6)
- CCDC144A (coiled-coil domain containing 144A)
- ACTL8 (actin like 8)
- DENR (density regulated re-initiation and release factor)
- H2BC8 (H2B clustered histone 8)
- TRIM2 (tripartite motif containing 2)
- HESX1 (HESX homeobox 1)
- MVB12B (multivesicular body subunit 12B)
- FGA (fibrinogen alpha chain)
- HNF4A (hepatocyte nuclear factor 4 alpha)
- ADM (adrenomedullin)
- FUBP1 (far upstream element binding protein 1)
- URI1 (URI1 prefoldin like chaperone)
- ALG12 (ALG12 alpha-1,6-mannosyltransferase)
- CLCNKB (chloride voltage-gated channel Kb)
- ARHGAP35 (Rho GTPase activating protein 35)
- DCUN1D4 (defective in cullin neddylation 1 domain containing 4)
- NUDT7 (nudix hydrolase 7)
- RECK (reversion inducing cysteine rich protein with kazal motifs)
- DUT (deoxyuridine triphosphatase)
- CLN5 (CLN5 lysosomal BMP synthase)
- GPR161 (G protein-coupled receptor 161)
- PLS1 (plastin 1)
- LAPTM4A (lysosomal protein transmembrane 4 alpha)
- AK2 (adenylate kinase 2)
- PHGDH (phosphoglycerate dehydrogenase)
- GPD2 (glycerol-3-phosphate dehydrogenase 2)
- PLA2G2E (phospholipase A2 group IIE)
- IPPK (inositol-pentakisphosphate 2-kinase)
- KRT4 (keratin 4)
- HFE (homeostatic iron regulator)
- CEND1 (cell cycle exit and neuronal differentiation 1)
- ANKRD2 (ankyrin repeat domain 2)
- CCND1 (cyclin D1)
- APOC1 (apolipoprotein C1)
- LRPAP1 (LDL receptor related protein associated protein 1)
- KRT84 (keratin 84)
- APOF (apolipoprotein F)
- AKR1C1 (aldo-keto reductase family 1 member C1)
- CNOT4 (CCR4-NOT transcription complex subunit 4)
- KLHL27 (kelch like family member 27)
- MAPRE3 (microtubule associated protein RP/EB family member 3)
